Gene set: CLEC9A
Species: Homo sapiens
Database: Harmonizome dataset LINCS L1000 CMAP CRISPR Knockout Consensus Signatures
Link: https://ncbi.nlm.nih.gov/gene/283420
Set type: gene perturbation
Association: gene-gene associations by differential expression of gene A following perturbation of gene B
Measurement: gene expression by L1000 assay

Increased expression (250):
MAP7, S100P, HSPB1, FHL1, GNAS, GPX3, HBB, MGLL, HSPB8, STOM, FIS1, ACKR3, CXCL12, FABP4, WASHC4, CAV2, TCIM, DDR2, ID1, DES, NNMT, LIMCH1, PCDH9, SCD5, ARL6IP5,
OPHN1, IL6ST, TMEM47, EIF5A, PRDX2, TGM2, ADIRF, USP7, PLA2G2A, TRAM1, NELL1, PMEPA1, CLU, ARHGAP29, FILIP1L, RARRES1, DKK1, ADGRG6, RNASET2, TXNIP, TBL1XR1, L1CAM, TFPI, CXADR, ID2,
ANXA3, TGFBR2, GNG11, ZMYND8, MKNK2, PLN, AOPEP, ABCC3, FGF13, MECOM, GUSBP3, CFD, SLPI, ACTC1, PLCB4, HSP90AA1, MGP, ZNF721, ADAM28, TFPI2, CP, PPP3CA, KHDRBS3, RDX, OSMR,
AXL, PLEKHA1, NFIB, HOXC6, CSGALNACT1, TRIM14, NR2F2, SDC2, FN1, PTPRM, EIF2S3, NPY1R, ATP8B1, MYH11, CEACAM5, RND3, SLC12A2, FBN1, ETS2, ZNF160, ELK3, SCARB2, C7, NCOA3, RETREG1,
PBX1, NPTX2, LTB, RBM34, NELL2, UTRN, HHEX, CCNG1, MSLN, RELN, FLRT3, KLF5, LXN, RBBP4, SLC38A2, LRRN3, CTSC, CANX, MYOT, FAM171A1, PALMD, CHGB, PDIA3, PERP, ADAM10,
CASP2, TSPAN1, BMP4, METTL5, TPPP3, CTSS, SORBS1, ATP1A2, TFF1, CARHSP1, PTPRN2, PHACTR4, CYBA, PRR11, DIXDC1, C1R, ITGA6, MANSC1, CCN2, DKK3, ACAT2, TNC, NLGN4X, ACTB, ABLIM1,
CD163, RBMS1, DHRS3, LMO3, EEF1A2, HSP90B1, CAV1, CLIC5, G0S2, ABLIM3, TENT5A, IQCK, WSB1, TRH, BHLHE41, CALD1, ASAP1, BTF3P11, PSMA7, SEC62, TFRC, KLF6, CDS1, H1-0, CPE,
PSD3, LRRFIP1, SLN, OAZ1, GLIPR1, SOX11, SERINC1, PDIA4, CYP1A2, MORC4, ZBTB35, CYB5R2, FXYD5, AQP3, GAP43, BCAS1, MYO5C, PSMB8, FOXF1, AP1S1, SAMD4A, SNHG32, PPIG, RPS6KA2, TMEM50B,
SCD, AFF1, MOCOS, ITPR3, AHNAK2, IKBKE, FA2H, F3, TMBIM4, ARPC3, SLCO3A1, ATP6V1G1, NEBL, UPF3A, ADH1B, ARPP19, NFASC, ATP2A2, COL4A3, FBLN5, NME4, SEMA3A, SLC25A37, AGR2, ZNF611,
ITIH5, STMN2, DMAC2L, SLC30A1, MCL1, FBXW12, SRP72, HAUS2, ELL2, MRPL42, TNS3, NPIPB3, SERPINB8, TMBIM1, UBA6, MAB21L2, ZMYND11, COX7B, CTNNAL1, GTF2H5, CRK, DIP2A, DCTN4, SUCLG2, AKR1C2

Decreased expression (249):
ADO, TIMM22, LTF, HS2ST1, ATP6V1D, COPS7A, KRT14, JCHAIN, KRT5, IFNAR1, PTGS2, SMYD3, ANPEP, DUSP2, LSP1, CD320, TCTA, GJA1, SERPINF1, PENK, DSP, PLBD1, POSTN, SIRT3, CTSD,
TUBB2A, RNF19B, TNFSF4, STXBP2, TYMP, BCAT2, VCAM1, APOD, EGR2, GPNMB, BTK, SERPINB2, RPS5, EFHD1, CD74, SFRP4, CAPG, KRT15, COL11A1, CCL5, IGFBP2, SRD5A1, CRABP2, TMEM158, COL16A1,
TRIB2, CXCL3, TMEM14A, MYB, CLIC3, PLEKHM1, GLA, DLK1, FBXO11, RGS4, KRAS, RCBTB2, MXRA7, SERPINI1, SPON2, MICAL2, CALR, DDAH1, FCER1G, LGALS2, CHST2, HIC2, TPST2, TLN1, BSG,
PHACTR1, ITGAM, CX3CR1, WT1, IL2RG, MLPH, IL1RAP, SUPV3L1, CXCL13, WDR41, VTCN1, VAMP2, CYP11A1, HTRA1, SPRY1, TTC38, FGFR3, AHCYL2, MZB1, PPM1B, SF3A2, WBP2, XYLT1, CHKB, ENC1,
PMM1, PLAT, MMP9, CPSF4, SPRED2, BBOX1, DACT1, ATN1, AGRN, MICU1, PHLDA2, LRRC15, RIMS3, GPR137B, NXF3, DENND2B, POLR3G, CYP27B1, GALNT1, CSF2RB, SULT1C2, SDHAF3, B4GALT5, PKM, PSMF1,
APOBEC3G, POLG2, SCGB1D2, ZNF518A, HDAC9, CALML3, COL5A1, PDLIM7, AKR7A3, LCP1, ZNF580, LOXL1, ANKRD27, JMJD6, CA12, SMAD7, LRRC17, MYCL, AP2B1, TNFRSF17, PTGER4, CENPT, OGFOD3, KLHDC3, LGALS3,
KLK5, GSDME, SOCS2, CST7, TNFRSF14, KCNN2, DLGAP4, SCG5, FAM234B, NOTCH1, MGAM, HPSE, ZNF395, AKR7A2, PITPNC1, ANO3, FTH1, TUBB4A, XCL1, CHI3L1, GNLY, BMP2K, COMP, SRC, RFNG,
AMDHD2, NXT2, FASN, TPSAB1, CCL20, KLHL2, SLC12A7, MIA, KHSRP, PCOLCE2, E2F2, ATP13A3, SLAMF1, UXT, KCNJ15, PLA2G4A, HSPA2, FZD2, CRISPLD2, PTK2B, NFE2, STK38L, TAX1BP3, SLC25A11, PRR5,
TPI1, BAMBI, CLCA1, ADGRE2, LRRC59, GSTA4, CXCL10, SHISAL1, NOTCH3, COG2, NKG7, MYO1F, INHBA, FLOT1, ABCE1, GZMH, ATP10D, SIDT2, PMP22, ZBED4, MINK1, ASMTL, UVRAG, PTPRE, SLC7A1,
ETV5, XAB2, EIF4E, ACSL4, FGL2, KCNMB1, SH3BGRL, GABRP, PSPH, BTBD2, SCARF1, CDK2, DEPP1, VTI1B, CD69, DCUN1D4, XIC, TCF7L1, AP3S1, ATP11B, CYP1B1, MAP3K8, YWHAE, TRMT1L
